Set: chlorhexidine-1942
Species: Homo sapiens
Database: Enrichr library Old CMAP
Set type: genes differentially expressed after treatment with a drug or compound
Resource: http://www.broadinstitute.org/cmap/

Up-regulated or higher (100):
- SYN2 (synapsin II)
- RAB11B (RAB11B, member RAS oncogene family)
- TMED7 (transmembrane p24 trafficking protein 7)
- RANBP3 (RAN binding protein 3)
- CORT (cortistatin)
- BIRC7 (baculoviral IAP repeat containing 7)
- MUC5AC (mucin 5AC, oligomeric mucus/gel-forming)
- DNAJC4 (DnaJ heat shock protein family (Hsp40) member C4)
- SFTPC (surfactant protein C)
- PCYT2 (phosphate cytidylyltransferase 2, ethanolamine)
- ASCL1 (achaete-scute family bHLH transcription factor 1)
- HTR4 (5-hydroxytryptamine receptor 4)
- FOXC1 (forkhead box C1)
- MYF6 (myogenic factor 6)
- LLGL1 (LLGL scribble cell polarity complex component 1)
- SH2B1 (SH2B adaptor protein 1)
- SLC39A2 (solute carrier family 39 member 2)
- CHRNA2 (cholinergic receptor nicotinic alpha 2 subunit)
- PTGER3 (prostaglandin E receptor 3)
- TRAPPC14 (trafficking protein particle complex subunit 14)
- VGF (VGF nerve growth factor inducible)
- CACNA2D2 (calcium voltage-gated channel auxiliary subunit alpha2delta 2)
- FGFR1 (fibroblast growth factor receptor 1)
- CRYBG2 (crystallin beta-gamma domain containing 2)
- LIMS2 (LIM zinc finger domain containing 2)
- ESRRA (estrogen related receptor alpha)
- MTF1 (metal regulatory transcription factor 1)
- UNC45A (unc-45 myosin chaperone A)
- ZKSCAN5 (zinc finger with KRAB and SCAN domains 5)
- PAM (peptidylglycine alpha-amidating monooxygenase)
- CDC42EP1 (CDC42 effector protein 1)
- TUBA4B (tubulin alpha 4b)
- GIT1 (GIT ArfGAP 1)
- ADORA1 (adenosine A1 receptor)
- PRB3 (proline rich protein BstNI subfamily 3)
- MR1 (major histocompatibility complex, class I-related)
- IGHA1 (immunoglobulin heavy constant alpha 1)
- PTPN18 (protein tyrosine phosphatase non-receptor type 18)
- GPR27 (G protein-coupled receptor 27)
- SRPK3 (SRSF protein kinase 3)
- RPL7 (ribosomal protein L7)
- LILRB3 (leukocyte immunoglobulin like receptor B3)
- CPM (carboxypeptidase M)
- CDH8 (cadherin 8)
- POMT2 (protein O-mannosyltransferase 2)
- RAB2A (RAB2A, member RAS oncogene family)
- IQCC (IQ motif containing C)
- DGCR11 (DiGeorge syndrome critical region gene 11)
- SPRR1A (small proline rich protein 1A)
- FSCN1 (fascin actin-bundling protein 1)
- NCR2 (natural cytotoxicity triggering receptor 2)
- NPEPL1 (aminopeptidase like 1)
- ATP8B2 (ATPase phospholipid transporting 8B2)
- LAX1 (lymphocyte transmembrane adaptor 1)
- PPARA (peroxisome proliferator activated receptor alpha)
- SFTPB (surfactant protein B)
- PRKCQ (protein kinase C theta)
- TTF2 (transcription termination factor 2)
- H6PD (hexose-6-phosphate dehydrogenase/glucose 1-dehydrogenase)
- MFSD11 (major facilitator superfamily domain containing 11)
- ZC3H13 (zinc finger CCCH-type containing 13)
- MRC2 (mannose receptor C-type 2)
- DLGAP4 (DLG associated protein 4)
- KRIT1 (KRIT1 ankyrin repeat containing)
- LOC100288496
- KIF25 (kinesin family member 25)
- EIF1 (eukaryotic translation initiation factor 1)
- STMN1 (stathmin 1)
- PAX2 (paired box 2)
- KIF1C (kinesin family member 1C)
- SPDEF (SAM pointed domain containing ETS transcription factor)
- AGPAT2 (1-acylglycerol-3-phosphate O-acyltransferase 2)
- MYT1 (myelin transcription factor 1)
- ZNF783 (zinc finger protein 783)
- PKD1 (polycystin 1, transient receptor potential channel interacting)
- SPN (sialophorin)
- COL18A1 (collagen type XVIII alpha 1 chain)
- DUSP26 (dual specificity phosphatase 26)
- CYP2B7P (cytochrome P450 family 2 subfamily B member 7, pseudogene)
- RAB40B (RAB40B, member RAS oncogene family)
- CNTFR (ciliary neurotrophic factor receptor)
- MIIP (migration and invasion inhibitory protein)
- LLGL2 (LLGL scribble cell polarity complex component 2)
- PLCG1 (phospholipase C gamma 1)
- SLC22A14 (solute carrier family 22 member 14)
- NPIPB15 (nuclear pore complex interacting protein family member B15)
- UBTD1 (ubiquitin domain containing 1)
- UBQLN4 (ubiquilin 4)
- CD2BP2 (CD2 cytoplasmic tail binding protein 2)
- ZC3H7B (zinc finger CCCH-type containing 7B)
- OR2H2 (olfactory receptor family 2 subfamily H member 2)
- PRODH2 (proline dehydrogenase 2)
- TUT1 (terminal uridylyl transferase 1, U6 snRNA-specific)
- LOC100287927
- DSPP (dentin sialophosphoprotein)
- PRB1 (proline rich protein BstNI subfamily 1)
- GPX3 (glutathione peroxidase 3)
- CALB2 (calbindin 2)
- CACNA1A (calcium voltage-gated channel subunit alpha1 A)
- GPR35 (G protein-coupled receptor 35)

Down-regulated or lower (100):
- ABT1 (activator of basal transcription 1)
- ADIRF (adipogenesis regulatory factor)
- ANKRD40 (ankyrin repeat domain 40)
- BAK1 (BCL2 antagonist/killer 1)
- BSCL2 (BSCL2 lipid droplet biogenesis associated, seipin)
- BSG (basigin (Ok blood group))
- CAPNS1 (calpain small subunit 1)
- CFD (complement factor D)
- CIAO2B (cytosolic iron-sulfur assembly component 2B)
- COMMD9 (COMM domain containing 9)
- CREB3 (cAMP responsive element binding protein 3)
- CTDSP1 (CTD small phosphatase 1)
- DNAJC7 (DnaJ heat shock protein family (Hsp40) member C7)
- DPF2 (double PHD fingers 2)
- DRG2 (developmentally regulated GTP binding protein 2)
- ECH1 (enoyl-CoA hydratase 1)
- ECI1 (enoyl-CoA delta isomerase 1)
- EFHC1 (EF-hand domain containing 1)
- ELP3 (elongator acetyltransferase complex subunit 3)
- ENO2 (enolase 2)
- ERCC2 (ERCC excision repair 2, TFIIH core complex helicase subunit)
- EXOC5 (exocyst complex component 5)
- FBXL2 (F-box and leucine rich repeat protein 2)
- GAB2 (GRB2 associated binding protein 2)
- GALNS (galactosamine (N-acetyl)-6-sulfatase)
- GBA1LP (glucosylceramidase beta 1 like, pseudogene)
- GMPR2 (guanosine monophosphate reductase 2)
- GOLGA3 (golgin A3)
- GPHN (gephyrin)
- GPS2 (G protein pathway suppressor 2)
- GSTT1 (glutathione S-transferase theta 1)
- GTF2H4 (general transcription factor IIH subunit 4)
- H2AC14 (H2A clustered histone 14)
- H2BC7 (H2B clustered histone 7)
- H2BC9 (H2B clustered histone 9)
- HAUS4 (HAUS augmin like complex subunit 4)
- HELLS (helicase, lymphoid specific)
- KEAP1 (kelch like ECH associated protein 1)
- KRABD4 (KRAB domain containing 4)
- LIG1 (DNA ligase 1)
- LOC100292959
- LOC339047
- LOC728855
- LZTS3 (leucine zipper tumor suppressor family member 3)
- MAD2L1BP (MAD2L1 binding protein)
- MAP3K14 (mitogen-activated protein kinase kinase kinase 14)
- MAP3K6 (mitogen-activated protein kinase kinase kinase 6)
- MMACHC (metabolism of cobalamin associated C)
- MPG (N-methylpurine DNA glycosylase)
- MRPL4 (mitochondrial ribosomal protein L4)
- MRPS2 (mitochondrial ribosomal protein S2)
- MSRB1 (methionine sulfoxide reductase B1)
- MTARC1 (mitochondrial amidoxime reducing component 1)
- MYO9A (myosin IXA)
- NARF (nuclear prelamin A recognition factor)
- NDE1 (nudE neurodevelopment protein 1)
- NPIPA1 (nuclear pore complex interacting protein family member A1)
- NRBP1 (nuclear receptor binding protein 1)
- NVL (nuclear VCP like)
- OGDH (oxoglutarate dehydrogenase)
- ORC3 (origin recognition complex subunit 3)
- PAGR1 (PAXIP1 associated glutamate rich protein 1)
- PCTP (phosphatidylcholine transfer protein)
- PIN1 (peptidylprolyl cis/trans isomerase, NIMA-interacting 1)
- PLK1 (polo like kinase 1)
- POLR2J (RNA polymerase II subunit J)
- PPL (periplakin)
- PPT2 (palmitoyl-protein thioesterase 2)
- PSMB10 (proteasome 20S subunit beta 10)
- PYCR3 (pyrroline-5-carboxylate reductase 3)
- PYGB (glycogen phosphorylase B)
- RASSF1 (Ras association domain family member 1)
- RPS6KB2 (ribosomal protein S6 kinase B2)
- RTL8A (retrotransposon Gag like 8A)
- SAP30L-AS1 (SAP30L and GALNT10 antisense RNA 1)
- SCNM1 (sodium channel modifier 1)
- SCO2 (synthesis of cytochrome C oxidase 2)
- SERPINH1 (serpin family H member 1)
- SLC27A5 (solute carrier family 27 member 5)
- SLC4A2 (solute carrier family 4 member 2)
- SMYD5 (SMYD family member 5)
- SNF8 (SNF8 subunit of ESCRT-II)
- STX18 (syntaxin 18)
- TARS2 (threonyl-tRNA synthetase 2, mitochondrial)
- TGFBRAP1 (transforming growth factor beta receptor associated protein 1)
- TLE5 (TLE family member 5, transcriptional modulator)
- TRAF5 (TNF receptor associated factor 5)
- TRAIP (TRAF interacting protein)
- TSSC4 (tumor suppressing subtransferable candidate 4)
- UBE2O (ubiquitin conjugating enzyme E2 O)
- VPS28 (VPS28 subunit of ESCRT-I)
- VPS52 (VPS52 subunit of GARP complex)
- WASHC3 (WASH complex subunit 3)
- WDR6 (WD repeat domain 6)
- XPA (XPA, DNA damage recognition and repair factor)
- YIPF1 (Yip1 domain family member 1)
- ZHX2 (zinc fingers and homeoboxes 2)
- ZNF175 (zinc finger protein 175)
- ZNF358 (zinc finger protein 358)
- ZNF532 (zinc finger protein 532)
